BB-01-IO76_0.01uM
Homo sapiens, Harmonizome dataset NIBR DRUG-seq U2OS MoA Box Gene Expression Profiles

Dose=0.01uM, Aspartic Acid (Novartis, 5960)

Link: https://pubchem.ncbi.nlm.nih.gov/compound/5960
Set type: drug perturbation
Association: gene-drug perturbation associations by differential expression of gene following drug perturbation
Measurement: gene expression by RNA-seq

Increased expression (12):
MYL6 ARF1 RPS16 TRAP1 RPS28 RPLP1 ITGB1 TIMM8B ZNF90 RPLP0 HSPA9 HSPB1

Decreased expression (1):
ANAPC11
